Experiment: FOXO3 KO MOUSE GSE18326 CREEDSID GENE 2698 UP
Species: Mus musculus (genes given as human orthologs)
Database: ChEA3 benchmark signatures
Content: genes that go up after a single transcription factor is knocked out, knocked down or overexpressed (GEO study)

Genes (184):
AASS, ADCY2, AGO2, AJUBA, ALDH3A1, ALDH3B1, AMDHD2, ANKLE1, ANTXR2, ANXA6, APOD, ASPM, BACE2, BAMBI, BCHE, BHLHE22, BTLA, BUB1, CACNA2D3, CAMK1, CAPN6, CCN2, CDH6, CELSR1, CLIC5,
CMA1, CPA3, CREB3L2, CRIM1, CRIP2, CTH, CTNNAL1, CYBRD1, CYP1B1, DACT1, DCXR, DDIT4L, DGKK, DMRTB1, DPP7, E2F8, EIF4G1, ELDR, ENDOD1, ENO1, ERCC6L, ERMN, FAM110A, FAM13B, FAM81A,
FBXO5, FOXA1, FOXM1, FRK, GAL3ST1, GH1, GPC4, GPR37, GULP1, H2AX, H3C2, H4C2, H4C3, HMCN1, HOPX, HS3ST1, HTR3A, ID4, IFI27, IL31RA, IL33, IL5, IQGAP2, ITGA1, ITGA8,
JPT2, KCNJ10, KYAT3, LALBA, LIMD1, LITAF, LMNB2, LORICRIN, LYNX1, MAG, MAL, MAN2A1, MBP, MEST, MGP, MOG, MTCL3, MYL9, NDC1, NKX2-4, NQO1, NRK, NXT1, P2RY12, PACRG,
PACS2, PALB2, PCDHGC4, PCP4L1, PDLIM2, PGGHG, PITX2, PKIB, PLCE1, PLCXD3, PLP1, PLXNA2, POMC, POSTN, POU3F1, POU4F1, PPIL6, PPP1R14A, PRDM1, PRL, PRRX2, PYGM, RAB32, RBM19, RBMS1,
RND3, RPP25, RPS4XP3, RRAGA, RRBP1, RUMY1, SAXO6, SCN3B, SCRN1, SERTM1, SEZ6L2, SHC4, SIPA1L2, SLC12A2, SLC14A2, SLC35F1, SLC4A2, SLCO3A1, SMPDL3B, SNED1, SNX7, SORCS2, SOSTDC1, SP8, SPO11,
SPP1, SRMS, ST6GAL2, STAG3, STING1, SULF1, SYT9, SYTL2, TAFA1, TAGLN, TBXT, TCFL5, TCTN2, TENM4, TGIF2, THBS2, THY1, TMEM229A, TMEM278, TPD52L1, TRAF3IP2, TRIOBP, TUBB4A, UBTF, UHRF1,
USP37, VEGFC, VGLL3, VSTM4, WDR5B, WNT5A, XIST, ZIC1, ZIC3
